# CPC003 VCAP 24H-n-(4-bromobenzyl)-5-methoxytryptamine-10.0

Organism: Homo sapiens
Source: Enrichr library LINCS L1000 Chem Pert
Set type: genes differentially expressed after treatment with a drug or compound
Resource: https://clue.io/

Up-regulated or higher (85):
- ABI2 (abl interactor 2)
- ACAA2 (acetyl-CoA acyltransferase 2)
- ADAM17 (ADAM metallopeptidase domain 17)
- ADRA1A (adrenoceptor alpha 1A)
- ALOX5AP (arachidonate 5-lipoxygenase activating protein)
- ANKRA2 (ankyrin repeat family A member 2)
- ANKRD12 (ankyrin repeat domain 12)
- APEH (acylaminoacyl-peptide hydrolase)
- ARID4B (AT-rich interaction domain 4B)
- ARPC4 (actin related protein 2/3 complex subunit 4)
- ASB4 (ankyrin repeat and SOCS box containing 4)
- ATG12 (autophagy related 12)
- ATG3 (autophagy related 3)
- BATF (basic leucine zipper ATF-like transcription factor)
- CACNB1 (calcium voltage-gated channel auxiliary subunit beta 1)
- CACYBP (calcyclin binding protein)
- CAPN10 (calpain 10)
- CCT8 (chaperonin containing TCP1 subunit 8)
- CLOCK (clock circadian regulator)
- COPZ2 (coat protein complex I subunit zeta 2)
- CTSE (cathepsin E)
- CYP2C9 (cytochrome P450 family 2 subfamily C member 9)
- DICER1 (dicer 1, ribonuclease III)
- DNAI2 (dynein axonemal intermediate chain 2)
- DSG2 (desmoglein 2)
- DUSP26 (dual specificity phosphatase 26)
- EIF2B3 (eukaryotic translation initiation factor 2B subunit gamma)
- ELAC2 (elaC ribonuclease Z 2)
- ELL2 (elongation factor for RNA polymerase II 2)
- FZD2 (frizzled class receptor 2)
- GLRX (glutaredoxin)
- HMBS (hydroxymethylbilane synthase)
- HUNK (hormonally up-regulated Neu-associated kinase)
- HUS1 (HUS1 checkpoint clamp component)
- IFT74 (intraflagellar transport 74)
- IGHA1 (immunoglobulin heavy constant alpha 1)
- IGHM (immunoglobulin heavy constant mu)
- IGHMBP2 (immunoglobulin mu DNA binding protein 2)
- IKBKB (inhibitor of nuclear factor kappa B kinase subunit beta)
- IPO9 (importin 9)
- IREB2 (iron responsive element binding protein 2)
- KATNA1 (katanin catalytic subunit A1)
- KCNA6 (potassium voltage-gated channel subfamily A member 6)
- KCNK5 (potassium two pore domain channel subfamily K member 5)
- KDM4A (lysine demethylase 4A)
- KLHL35 (kelch like family member 35)
- LHX1 (LIM homeobox 1)
- LMF2 (lipase maturation factor 2)
- LOC440434
- MAMLD1 (mastermind like domain containing 1)
- MDN1 (midasin AAA ATPase 1)
- MLNR (motilin receptor)
- MYCBP (MYC binding protein)
- NOX1 (NADPH oxidase 1)
- NPRL3 (NPR3 like, GATOR1 complex subunit)
- NRF1 (nuclear respiratory factor 1)
- PIGH (phosphatidylinositol glycan anchor biosynthesis class H)
- PNLIPRP2 (pancreatic lipase related protein 2 (gene/pseudogene))
- POLR1HASP (POLR1H antisense, pseudogene)
- PTPRF (protein tyrosine phosphatase receptor type F)
- SERPINA6 (serpin family A member 6)
- SOS2 (SOS Ras/Rho guanine nucleotide exchange factor 2)
- STK38 (serine/threonine kinase 38)
- TAPBPL (TAP binding protein like)
- TBC1D1 (TBC1 domain family member 1)
- TP53BP2 (tumor protein p53 binding protein 2)
- USP15 (ubiquitin specific peptidase 15)
- WSB1 (WD repeat and SOCS box containing 1)
- ZNF783 (zinc finger protein 783)
- ZNF787 (zinc finger protein 787)
- ZNF79 (zinc finger protein 79)
- ZNF839 (zinc finger protein 839)
- ZNF93 (zinc finger protein 93)
- ZNHIT1 (zinc finger HIT-type containing 1)
- ZNHIT2 (zinc finger HIT-type containing 2)
- ZNHIT3 (zinc finger HIT-type containing 3)
- ZNHIT6 (zinc finger HIT-type containing 6)
- ZNRF4 (zinc and ring finger 4)
- ZP2 (zona pellucida glycoprotein 2)
- ZPBP (zona pellucida binding protein)
- ZRSR2 (zinc finger CCCH-type, RNA binding motif and serine/arginine rich 2)
- ZSCAN12 (zinc finger and SCAN domain containing 12)
- ZSCAN16 (zinc finger and SCAN domain containing 16)
- ZYX (zyxin)
- ZZEF1 (zinc finger ZZ-type and EF-hand domain containing 1)

Down-regulated or lower (51):
- ACTB (actin beta)
- AKR1C1 (aldo-keto reductase family 1 member C1)
- AMBN (ameloblastin)
- ANGPT2 (angiopoietin 2)
- B4GALT1 (beta-1,4-galactosyltransferase 1)
- BTF3 (basic transcription factor 3)
- CALHM2 (calcium homeostasis modulator family member 2)
- CALM1 (calmodulin 1)
- CAPN1 (calpain 1)
- CASP10 (caspase 10)
- CCL5 (C-C motif chemokine ligand 5)
- CHD7 (chromodomain helicase DNA binding protein 7)
- CMPK1 (cytidine/uridine monophosphate kinase 1)
- CNOT3 (CCR4-NOT transcription complex subunit 3)
- CNOT8 (CCR4-NOT transcription complex subunit 8)
- CNPY2 (canopy FGF signaling regulator 2)
- CPNE3 (copine 3)
- CXCR3 (C-X-C motif chemokine receptor 3)
- CYB5B (cytochrome b5 type B)
- DAG1 (dystroglycan 1)
- EHMT1 (euchromatic histone lysine methyltransferase 1)
- EXO5 (exonuclease 5)
- FAM163A (family with sequence similarity 163 member A)
- FEV (FEV transcription factor, ETS family member)
- G6PC2 (glucose-6-phosphatase catalytic subunit 2)
- GAR1 (GAR1 ribonucleoprotein)
- GH1 (growth hormone 1)
- IFI44L (interferon induced protein 44 like)
- IGFBP1 (insulin like growth factor binding protein 1)
- IGFBP2 (insulin like growth factor binding protein 2)
- IL27RA (interleukin 27 receptor subunit alpha)
- JMJD6 (jumonji domain containing 6, arginine demethylase and lysine hydroxylase)
- MAST2 (microtubule associated serine/threonine kinase 2)
- NMT1 (N-myristoyltransferase 1)
- PDIA6 (protein disulfide isomerase family A member 6)
- PPP1R14B (protein phosphatase 1 regulatory inhibitor subunit 14B)
- RASGRP2 (RAS guanyl releasing protein 2)
- SESN1 (sestrin 1)
- TBP (TATA-box binding protein)
- UGGT1 (UDP-glucose glycoprotein glucosyltransferase 1)
- ZNF821 (zinc finger protein 821)
- ZNF83 (zinc finger protein 83)
- ZNF862 (zinc finger protein 862)
- ZSCAN18 (zinc finger and SCAN domain containing 18)
- ZSCAN2 (zinc finger and SCAN domain containing 2)
- ZSCAN5A (zinc finger and SCAN domain containing 5A)
- ZSWIM1 (zinc finger SWIM-type containing 1)
- ZWILCH (zwilch kinetochore protein)
- ZWINT (ZW10 interacting kinetochore protein)
- ZXDB (zinc finger X-linked duplicated B)
- ZXDC (ZXD family zinc finger C)
